Ixazomib citrate_HepG2/C3A
Homo sapiens, Harmonizome dataset Tahoe Therapeutics Tahoe 100M Perturbation Atlas

Ixazomib citrate perturbation in HepG2/C3A cell line (Tahoe Therapeutics)

Set type: drug perturbation
Association: gene-drug perturbation associations by differential expression of gene following drug perturbation
Measurement: gene expression by RNA-seq

Increased expression (100):
ERRFI1 SERPINE1 SPTBN1 HSP90AB1 PLOD2 FTL AKAP12 BHLHE40 APLP2 GPAM ENO1 ITGA2 AFDN TF DSPP H1-0 FNDC3B FBF1 TRIO DDIT4 C3 HIVEP2 NPM1 GOLGA4 MYH9
RALGAPA2 RPL14 SLC2A3 LDHA MAN1A1 SAMD4A TNS1 HNRNPA2B1 MACF1 DSCAM ASPH BNIP3 KTN1 KDM3A CTSB CORO1C KYNU DCBLD2 RAI14 DYNC1H1 P4HA1 CFB SDC4 HSPA5 RPS3
EIF3A SERINC1 SFTPA2 VEGFA BNIP3L HADHA EIF4G2 FAM107B BZW1 HNRNPU LAMB1 PDIA6 COPA GBE1 UBA6 MTSS1 TIAL1 TOP2B MLLT10 EEF1G ARRDC3 PAWR DTNA BRD4 RPL3
RAD23B RAB1A NFE2L1 EIF4A2 CHD1 RSL1D1 SF3B1 FHIP1A GIGYF2 BRD2 GDI2 TMED9 TAX1BP1 PPP1R15A NCKAP1 SQSTM1 HOOK2 UBXN4 RPL4 IWS1 AGAP1 HIF1A PJA2 INSIG2 PSMD14

Decreased expression (100):
IGF2, MT2A, SERPINA3, SERPINA1, TPT1, RPLP1, MAML2, IGFBP1, RPS24, TMSB10, GPC6, APOA2, TMEM123, RPL37A, AHSG, TIMP1, GAPDH, HSP90AA1, RPLP2, NPAS2, PLCB1, ROBO1, RPL23, SNTB1, RRBP1,
DHRS2, NKD1, RPL35A, FARP1, ZBTB20, EHBP1, RPS19, RPS16, TNFSF14, SLC38A2, PTPRM, JMJD1C, GNAS, LRMDA, HMGA1, EGR1, RPL9, RPL31, RPL34, RERE, MAGI2, FAM135A, TM4SF1, ATXN1, DNAJB1,
STAU1, PERP, PEG10, FN1, PTPRK, EML4, KRT8, ANKRD11, IER3, BMPR2, RPS23, NHSL1, ZFAND3, PHLDA1, CST3, ATP1A4, LYZ, KIAA1217, PARD3, RPS14, ARID1B, RPL7A, RPL38, PTPN12, STAT1,
ROCK2, LCN2, UBE2D2, RPS6KA3, RPL11, RPS21, CAMK2N1, APOA1, RPS25, RPL28, SYN3, RBM39, ITIH2, EEF2, RPS29, APOE, GCNT2, SLC38A1, VDAC1, PABPC1, ESF1, RALY, KIF1B, ITPR2, RPS10
